Organism: Homo sapiens
Source: CM4AI KOLF21J CRISPRi Gene Perturbation Atlas, Harmonizome

Up-regulated genes (241):
ABCA8, ACSM4, ADAM2, ADAMTSL5, ADGRG7, ADH1B, ANGPTL7, APOC2, ARHGEF7, ASIC4, ATP2B3, AVPR1B, BCAM, BST2, BTC, C17orf107, C1orf146, C1orf232, C20orf144, CALHM1, CAMK2A, CAMK2B, CCDC126, CCDC87, CCR6,
CD160, CD27, CELA3B, CFAP206, CFHR4, CHCT1, CHD8, CHI3L1, CIART, CIBAR1, CIMIP3, CLCF1, COL6A6, COPB2, COXFA4L2, CPLANE2, CRB1, CSRP3, CTSW, DBX2, DDX53, DGCR6, DIPK1C, DMRTB1, DNAH10,
DNAJB4, DNAJC5G, DQX1, DRAP1, DUSP10, ECHS1, ELOVL3, ENDOV, ERAP2, ERFE, ESPNL, FAM135B, FAM167A, FITM1, FLRT3, FOLR3, FOXD1, FOXD4, FOXO3B, FUT5, FZD7, GABRA6, GALNTL5, GDF7, GGT5,
GJB4, GNLY, H4C16, HAVCR1, HCAR1, HMX3, HRNR, HSF4, HTR3B, ID1, IFNK, IFT70A, IGFBP4, IL11, IL36G, IRF4, ISLR2, ITM2A, KCNH3, KCNV1, KIF21B, KIRREL2, KLK3, LHX9, LORICRIN,
LPAR5, LRATD2, LRRC74B, LRRD1, LRRK2, MAB21L3, MAGEB17, MBD2, MCHR1, MCOLN1, MEF2B, MEOX1, MGST2, MILR1, MORC1, MORN5, MS4A15, MS4A4A, MSANTD5, MTURN, MUS81, MYADML2, N4BP3, NFILZ, NLRP14,
NOBOX, NPIPB5, NR5A1, NUTM2B, NYX, OR2B2, OR2B6, OR51B5, OR56A1, OR56A3, OR7A17, PAFAH1B1, PCDHA2, PCDHB11, PCDHGA2, PCDHGB5, PFDN4, PHF23, PHF24, PHF5A, PMIS2, PMP2, POLE3, POP7, PPBP,
PRSS16, PRTN3, PTGER3, PTPN22, PYROXD2, RAB3GAP2, RAD51AP2, RGPD3, RIPK3, RNF113B, RNF151, RNF223, RPL10, RPL34, RPS13, RPS6, RUMY4, SAA4, SDHAF1, SDSL, SELENOH, SELPLG, SEMA3B, SERINC3, SERTM1,
SETSIP, SINHCAF, SLC10A5, SLC17A6, SLC17A8, SLC2A5, SLC35F5, SLC35G5, SLC4A4, SLC6A13, SLC6A17, SLC6A3, SLC6A4, SLFN12L, SPATA9, SPDEF, SPDYC, SPEM1, SPINK4, SPRR2A, SRSF3, SSTR5, STAP1, SULT1A2, SYNGAP1,
SYTL4, TAS2R3, TBR1, TBX1, TCERG1L, TCF23, TEX36, THAP10, THRSP, TMEM115, TMEM132C, TMEM184B, TMEM212, TMEM220, TNFRSF1A, TNFSF14, TRIM31, TRIM67, TSPEAR, TSSK4, TTC22, UCP3, UGGT1, UGT2A1, VAT1L,
VPS8, VSTM1, VSTM5, WDR19, ZAN, ZAR1L, ZCWPW1, ZEB2, ZG16B, ZNF250, ZNF479, ZNF556, ZNF599, ZNF804B, ZNF878, ZPR1

Silenced gene: ATG2A
